Gene list: CPC019 A375 6H-BRD-K45735142-10.0
Species: Homo sapiens
Database: Enrichr library LINCS L1000 Chem Pert
Set type: genes differentially expressed after treatment with a drug or compound
Resource: https://clue.io/

Up-regulated or higher (50):
- ITCH (itchy E3 ubiquitin protein ligase)
- SULT1E1 (sulfotransferase family 1E member 1)
- ACAA2 (acetyl-CoA acyltransferase 2)
- ARSD (arylsulfatase D)
- DDR2 (discoidin domain receptor tyrosine kinase 2)
- PMP22 (peripheral myelin protein 22)
- PGAM1 (phosphoglycerate mutase 1)
- ZNHIT6 (zinc finger HIT-type containing 6)
- UCP3 (uncoupling protein 3)
- ATN1 (atrophin 1)
- CD80 (CD80 molecule)
- SRCAP (Snf2 related CREBBP activator protein)
- ARTN (artemin)
- ZNF783 (zinc finger protein 783)
- ARPP19 (cAMP regulated phosphoprotein 19)
- KBTBD11 (kelch repeat and BTB domain containing 11)
- KCND3 (potassium voltage-gated channel subfamily D member 3)
- KCNJ12 (potassium inwardly rectifying channel subfamily J member 12)
- EXOSC4 (exosome component 4)
- LILRA5 (leukocyte immunoglobulin like receptor A5)
- PPP1R14B (protein phosphatase 1 regulatory inhibitor subunit 14B)
- LOC100508797
- GAA (alpha glucosidase)
- KRAS (KRas proto-oncogene, GTPase)
- POU3F2 (POU class 3 homeobox 2)
- GCLC (glutamate-cysteine ligase catalytic subunit)
- PPP2R5D (protein phosphatase 2 regulatory subunit B'delta)
- EPS8 (EGFR pathway substrate 8, signaling adaptor)
- ASMT (acetylserotonin O-methyltransferase)
- ARFGAP1 (ARF GTPase activating protein 1)
- CHAC1 (ChaC glutathione specific gamma-glutamylcyclotransferase 1)
- HRC (histidine rich calcium binding protein)
- ZNF335 (zinc finger protein 335)
- LMX1B (LIM homeobox transcription factor 1 beta)
- CXCR4 (C-X-C motif chemokine receptor 4)
- ZNF79 (zinc finger protein 79)
- ZNHIT2 (zinc finger HIT-type containing 2)
- PIN1P1 (peptidylprolyl cis/trans isomerase, NIMA-interacting 1 pseudogene 1)
- NUBP2 (NUBP iron-sulfur cluster assembly factor 2, cytosolic)
- ATF2 (activating transcription factor 2)
- KCNF1 (potassium voltage-gated channel modifier subfamily F member 1)
- YME1L1 (YME1 like 1 ATPase)
- ITGBL1 (integrin subunit beta like 1)
- IL6ST (interleukin 6 cytokine family signal transducer)
- ASGR2 (asialoglycoprotein receptor 2)
- PGGT1B (protein geranylgeranyltransferase type I subunit beta)
- ITGA2B (integrin subunit alpha 2b)
- RABEPK (Rab9 effector protein with kelch motifs)
- H2BC8 (H2B clustered histone 8)
- NPBWR2 (neuropeptides B and W receptor 2)

Down-regulated or lower (36):
- HCG4B (HLA complex group 4B)
- BDH2 (3-hydroxybutyrate dehydrogenase 2)
- ATP5MG (ATP synthase membrane subunit g)
- DPYD (dihydropyrimidine dehydrogenase)
- BIRC3 (baculoviral IAP repeat containing 3)
- ESR1 (estrogen receptor 1)
- CLN5 (CLN5 lysosomal BMP synthase)
- CASP1 (caspase 1)
- CASP2 (caspase 2)
- APOOL (apolipoprotein O like)
- HAVCR1 (hepatitis A virus cellular receptor 1)
- KAT8 (lysine acetyltransferase 8)
- ERBB3 (erb-b2 receptor tyrosine kinase 3)
- CCNF (cyclin F)
- FRZB (frizzled related protein)
- ADCK2 (aarF domain containing kinase 2)
- DHRS2 (dehydrogenase/reductase 2)
- ADRB3 (adrenoceptor beta 3)
- RETREG2 (reticulophagy regulator family member 2)
- ASPH (aspartate beta-hydroxylase)
- CSF2RA (colony stimulating factor 2 receptor subunit alpha)
- ASAP3 (ArfGAP with SH3 domain, ankyrin repeat and PH domain 3)
- DOCK6 (dedicator of cytokinesis 6)
- BMP7 (bone morphogenetic protein 7)
- CALM1 (calmodulin 1)
- FXYD6 (FXYD domain containing ion transport regulator 6)
- CAT (catalase)
- RRP1B (ribosomal RNA processing 1B)
- CAPRIN2 (caprin family member 2)
- ATXN2L (ataxin 2 like)
- PUM2 (pumilio RNA binding family member 2)
- DCAF8 (DDB1 and CUL4 associated factor 8)
- R3HDM4 (R3H domain containing 4)
- ACOX1 (acyl-CoA oxidase 1)
- DYRK1B (dual specificity tyrosine phosphorylation regulated kinase 1B)
- DTNA (dystrobrevin alpha)
